Organism: Homo sapiens
Source: Harmonizome dataset Tahoe Therapeutics Tahoe 100M Perturbation Atlas
Set type: drug perturbation
Association: gene-drug perturbation associations by differential expression of gene following drug perturbation
Measurement: gene expression by RNA-seq

Increased expression (100):
- MEF2A (myocyte enhancer factor 2A)
- TRIO (trio Rho guanine nucleotide exchange factor)
- ITCH (itchy E3 ubiquitin protein ligase)
- B2M (beta-2-microglobulin)
- SUCO (SUN domain containing ossification factor)
- MYH9 (myosin heavy chain 9)
- GOLGA4 (golgin A4)
- OGA (O-GlcNAcase)
- TMSB4X (thymosin beta 4 X-linked)
- LMO7 (LIM domain 7)
- KRT17 (keratin 17)
- SCD (stearoyl-CoA desaturase)
- EZR (ezrin)
- ABTB2 (ankyrin repeat and BTB domain containing 2)
- MSN (moesin)
- PHLDB2 (pleckstrin homology like domain family B member 2)
- RBM39 (RNA binding motif protein 39)
- PGK1 (phosphoglycerate kinase 1)
- KDM3A (lysine demethylase 3A)
- MTSS1 (MTSS I-BAR domain containing 1)
- SQSTM1 (sequestosome 1)
- KDM6A (lysine demethylase 6A)
- SDC4 (syndecan 4)
- SQLE (squalene epoxidase)
- KRT6A (keratin 6A)
- SLK (STE20 like kinase)
- LAMC2 (laminin subunit gamma 2)
- KIAA1217 (KIAA1217)
- ARRDC3 (arrestin domain containing 3)
- COPA (coat protein complex I subunit alpha)
- ANKRD33B (ankyrin repeat domain 33B)
- ESYT2 (extended synaptotagmin 2)
- FNIP1 (folliculin interacting protein 1)
- OPTN (optineurin)
- SLMAP (sarcolemma associated protein)
- ETS1 (ETS proto-oncogene 1, transcription factor)
- TNIP1 (TNFAIP3 interacting protein 1)
- FOXO3 (forkhead box O3)
- PTPN1 (protein tyrosine phosphatase non-receptor type 1)
- HSP90AB1 (heat shock protein 90 alpha family class B member 1)
- HIVEP2 (HIVEP zinc finger 2)
- ARHGAP21 (Rho GTPase activating protein 21)
- HOOK2 (hook microtubule tethering protein 2)
- NRIP1 (nuclear receptor interacting protein 1)
- PICALM (phosphatidylinositol binding clathrin assembly protein)
- PPP1R15A (protein phosphatase 1 regulatory subunit 15A)
- CEMIP (cell migration inducing hyaluronidase 1)
- RNF145 (ring finger protein 145)
- PTPRJ (protein tyrosine phosphatase receptor type J)
- ELL2 (elongation factor for RNA polymerase II 2)
- AKAP13 (A-kinase anchoring protein 13)
- CTNND1 (catenin delta 1)
- NCOR2 (nuclear receptor corepressor 2)
- SMG1 (SMG1 nonsense mediated mRNA decay associated PI3K related kinase)
- RNF19B (ring finger protein 19B)
- EEF2 (eukaryotic translation elongation factor 2)
- TPM3 (tropomyosin 3)
- SLC2A1 (solute carrier family 2 member 1)
- DYRK1A (dual specificity tyrosine phosphorylation regulated kinase 1A)
- FNDC3B (fibronectin type III domain containing 3B)
- MXI1 (MAX interactor 1, dimerization protein)
- ANKRD10 (ankyrin repeat domain 10)
- HELZ (helicase with zinc finger)
- RAB6A (RAB6A, member RAS oncogene family)
- RPL14 (ribosomal protein L14)
- CLIC4 (CLIC family member 4)
- MEGF6 (multiple EGF like domains 6)
- SLC6A6 (solute carrier family 6 member 6)
- CBFA2T2 (CBFA2/RUNX1 partner transcriptional co-repressor 2)
- NAV2 (neuron navigator 2)
- CD46 (CD46 molecule)
- TMF1 (TATA element modulatory factor 1)
- ZNF292 (zinc finger protein 292)
- TTC3 (tetratricopeptide repeat domain 3)
- KMT2E (lysine methyltransferase 2E (inactive))
- TRA2A (transformer 2 alpha homolog)
- SRP54 (signal recognition particle 54)
- IQGAP1 (IQ motif containing GTPase activating protein 1)
- MINDY2 (MINDY lysine 48 deubiquitinase 2)
- ANLN (anillin, actin binding protein)
- KIF16B (kinesin family member 16B)
- CDC73 (cell division cycle 73)
- SLC5A3 (solute carrier family 5 member 3)
- PDLIM5 (PDZ and LIM domain 5)
- SEC24A (SEC24 homolog A, COPII component)
- FLNB (filamin B)
- RABGEF1 (RAB guanine nucleotide exchange factor 1)
- SPAG9 (sperm associated antigen 9)
- MCL1 (MCL1 apoptosis regulator, BCL2 family member)
- TM9SF2 (transmembrane 9 superfamily member 2)
- VCL (vinculin)
- VMP1 (vacuole membrane protein 1)
- EIF4A2 (eukaryotic translation initiation factor 4A2)
- RICTOR (RPTOR independent companion of MTOR complex 2)
- INSIG2 (insulin induced gene 2)
- RPS6KA3 (ribosomal protein S6 kinase A3)
- RASA3 (RAS p21 protein activator 3)
- PPARG (peroxisome proliferator activated receptor gamma)
- PMM2 (phosphomannomutase 2)
- ADAM17 (ADAM metallopeptidase domain 17)

Decreased expression (100):
- CD55 (CD55 molecule (Cromer blood group))
- IL1RAPL1 (interleukin 1 receptor accessory protein like 1)
- GAPDH (glyceraldehyde-3-phosphate dehydrogenase)
- TIMP3 (TIMP metallopeptidase inhibitor 3)
- TPT1 (tumor protein, translationally-controlled 1)
- AHNAK (AHNAK nucleoprotein)
- DPYD (dihydropyrimidine dehydrogenase)
- CD44 (CD44 molecule (IN blood group))
- CAV1 (caveolin 1)
- POTEF (POTE ankyrin domain family member F)
- FOXP1 (forkhead box P1)
- S100A10 (S100 calcium binding protein A10)
- RPL11 (ribosomal protein L11)
- MT2A (metallothionein 2A)
- HSPA5 (heat shock protein family A (Hsp70) member 5)
- PTMA (prothymosin alpha)
- RPS21 (ribosomal protein S21)
- RPS6 (ribosomal protein S6)
- RPS8 (ribosomal protein S8)
- YWHAB (tyrosine 3-monooxygenase/tryptophan 5-monooxygenase activation protein beta)
- RPLP1 (ribosomal protein lateral stalk subunit P1)
- NRG1 (neuregulin 1)
- LOC112694756 (uncharaterized LOC112694756)
- TMSB10 (thymosin beta 10)
- H1-0 (H1.0 linker histone)
- RPS24 (ribosomal protein S24)
- RPLP2 (ribosomal protein lateral stalk subunit P2)
- IFITM3 (interferon induced transmembrane protein 3)
- RPS25 (ribosomal protein S25)
- SAMD9 (sterile alpha motif domain containing 9)
- RPS19 (ribosomal protein S19)
- RPLP0 (ribosomal protein lateral stalk subunit P0)
- RPL23 (ribosomal protein L23)
- ITGA6 (integrin subunit alpha 6)
- SULF2 (sulfatase 2)
- SH3BGRL3 (SH3 domain binding glutamate rich protein like 3)
- RPL35A (ribosomal protein L35a)
- GNAS (GNAS complex locus)
- ITGBL1 (integrin subunit beta like 1)
- SLC38A2 (solute carrier family 38 member 2)
- OSMR (oncostatin M receptor)
- VDAC1 (voltage dependent anion channel 1)
- RABGAP1L (RAB GTPase activating protein 1 like)
- PODXL (podocalyxin like)
- EIF4G3 (eukaryotic translation initiation factor 4 gamma 3)
- PPDPF (pancreatic progenitor cell differentiation and proliferation factor)
- NUCKS1 (nuclear casein kinase and cyclin dependent kinase substrate 1)
- IGF2 (insulin like growth factor 2)
- IFITM1 (interferon induced transmembrane protein 1)
- ARHGAP29 (Rho GTPase activating protein 29)
- RPS13 (ribosomal protein S13)
- PRSS23 (serine protease 23)
- ITGA2 (integrin subunit alpha 2)
- S100A6 (S100 calcium binding protein A6)
- MKI67 (marker of proliferation Ki-67)
- MARCKS (myristoylated alanine rich protein kinase C substrate)
- EMP1 (epithelial membrane protein 1)
- CDC42BPA (CDC42 binding protein kinase alpha)
- ASPH (aspartate beta-hydroxylase)
- MYOF (myoferlin)
- RPL27A (ribosomal protein L27a)
- LDHA (lactate dehydrogenase A)
- HSD17B2 (hydroxysteroid 17-beta dehydrogenase 2)
- PLAT (plasminogen activator, tissue type)
- RPS23 (ribosomal protein S23)
- RPL35 (ribosomal protein L35)
- ALDH3A1 (aldehyde dehydrogenase 3 family member A1)
- PDIA3 (protein disulfide isomerase family A member 3)
- PTPN13 (protein tyrosine phosphatase non-receptor type 13)
- SULF1 (sulfatase 1)
- ZC3HAV1 (zinc finger CCCH-type containing, antiviral 1)
- TXNIP (thioredoxin interacting protein)
- IFI16 (interferon gamma inducible protein 16)
- HSP90AA1 (heat shock protein 90 alpha family class A member 1)
- MBNL1 (muscleblind like splicing regulator 1)
- RPL8 (ribosomal protein L8)
- DDX60L (DExD/H-box 60 like)
- RPL19 (ribosomal protein L19)
- CDK6 (cyclin dependent kinase 6)
- HLA-B (major histocompatibility complex, class I, B)
- RPL12 (ribosomal protein L12)
- SYPL1 (synaptophysin like 1)
- RPL32 (ribosomal protein L32)
- IGFBP4 (insulin like growth factor binding protein 4)
- FNDC3A (fibronectin type III domain containing 3A)
- DDX60 (DExD/H-box helicase 60)
- HMGB1 (high mobility group box 1)
- RPL26 (ribosomal protein L26)
- MACF1 (microtubule actin crosslinking factor 1)
- RPS27A (ribosomal protein S27a)
- ACTN4 (actinin alpha 4)
- FTL (ferritin light chain)
- RPL36A (ribosomal protein L36a)
- S100A2 (S100 calcium binding protein A2)
- PHLDA1 (pleckstrin homology like domain family A member 1)
- CYB5R3 (cytochrome b5 reductase 3)
- RPL9 (ribosomal protein L9)
- UQCRB (ubiquinol-cytochrome c reductase binding protein)
- RPL31 (ribosomal protein L31)
- CENPF (centromere protein F)

Set: Indacaterol (maleate)_Hs 766T
Indacaterol (maleate) perturbation in Hs 766T cell line (Tahoe Therapeutics)
